# CPC016 MCF7 24H-BRD-K37865504-10.0

Organism: Homo sapiens
Source: Enrichr library LINCS L1000 Chem Pert
Set type: genes differentially expressed after treatment with a drug or compound
Resource: https://clue.io/

Up-regulated or higher (82):
ABCF2 IPO9 CDK17 FAM149B1 PGAM1 COL4A3 ABCA6 DCTD ANXA11 LAMP5 PRC1 POLB DKK3 TCP11L1 COPZ1 ATP2B3 PROS1 ALG12 FGF8 GATA1 CREB1 C1QB RAB14 CLN5 ATG4A
CREBL2 TSKU AKR1B1 GAPDH APEH TAFAZZIN NRG1 DECR2 ABCC5 PIGB ISG20 EIF5B BHLHE40 DNAJB4 OGFOD1 ANKRA2 CDC42EP4 KIF18B CHPF2 CHRNA4 CACNG5 JAG2 COMMD8 ZNF443 ACAA2
ADAM17 MPP3 DKFZP434A062 AVEN BCLAF1 ANGEL2 HMGA2 SPDL1 ITGB2 ZCCHC24 AQP7 CAPN10 ARF4 NEU2 PSMD10 TJAP1 ABCA5 H2BC8 RELB IMPG1 BAHCC1 ZNF83 AASS CTNNAL1 TBC1D1
ATRAID FAM234B RABEPK MEAK7 AP1S1 ARPC2 HACL2

Down-regulated or lower (71):
HADHB, CALU, NT5DC2, ARHGAP35, CES3, CUL5, WASF3, CELA2B, ALDOC, SYNE2, FBXW4P1, GAR1, ACOX1, ABHD5, ELK4, ABCD1, CD3G, AKAP13, RALA, ADAMTS7, GAP43, CDKN1A, ARID5B, CENPM, CALM1,
CYP1A1, CNOT4, COPB2, CENPN, DSP, LSR, ASB4, SIRAL2, ATP2A3, NALF2, MYL9, CD7, TNIP1, CASKIN2, PSMB10, IPO13, ATP8B4, CLINT1, MTCL1, FXR1, ZNF451, CDC14A, EGFR, PRCP, COL4A6,
MNAT1, FMO2, DUSP3, CD6, CTNNA1, FAM117A, DHRS12, COCH, CHD3, ALDH3B1, DNAJA2, IMPDH1, TOPBP1, FOLH1, TMEM267, HAND2, LAGE3, RAB31, KIF14, TM9SF3, EPRS1
